Organism: Homo sapiens
Source: Harmonizome dataset NIBR DRUG-seq U2OS MoA Box Gene Expression Profiles
Set type: drug perturbation
Association: gene-drug perturbation associations by differential expression of gene following drug perturbation
Measurement: gene expression by RNA-seq

Increased expression (4):
- SCD (stearoyl-CoA desaturase)
- FDPS (farnesyl diphosphate synthase)
- QPRT (quinolinate phosphoribosyltransferase)
- LAMTOR4 (late endosomal/lysosomal adaptor, MAPK and MTOR activator 4)

Gene list: AB-34-RQ73_10uM
Dose=10uM, Oxaprotiline, Norepinephrine Reuptake Inhibitors targeting SLC6A2 (Novartis, 38207)
Link: https://pubchem.ncbi.nlm.nih.gov/compound/38207
